MGS196 Murine prim myoblast Sdc4 deficient muscle injury 48h v uninjured GSE38870
Mus musculus, Enrichr library SysMyo Muscle Gene Sets

Study: GSE38870
Set type: genes differentially expressed in disease samples or models against controls
Resource: http://sys-myo.rhcloud.com/

Down-regulated or lower (300):
Batf3, Ppargc1b, Adcy9, Tppp3, Pik3r6, Enpep, Tek, Cd209f, Mamdc2, Gimap4, Apoe, Tslp, Deptor, Prkd1, Cd209g, Imp3, Afdn, Fcgrt, Gas6, Fbp1, Rapgef3, S100a9, Serpinf1, Gypc, Mgst1,
Zfp217, Nbdy, B3glct, Sox17, Thbs4, Rcn3, Zfp1, Fkbp9, Ptger4, Ctdsp2, Prcp, H2-DMb1, Adgrf5, Ikbip, Smpdl3b, St3gal6, Sulf1, Pigh, Apold1, Serpinb1a, Rgs5, Fgd5, Gng11, Bvht, Trf,
Col6a1, Higd2a, H2az2, Col6a2, Timd4, G0s2, Gmfg-ps, Lyl1, Prpf6, Myoc, Rnaseh2c, Abhd14a, Ifit1, Dgka, Etl4, Slc18b1, Aph1b, Pde2a, Zfp959, Nrep, Gna11, Wfdc21, Wdr19, Fkbp1b, Ccl24,
Hspa2, H1f2, Tnfaip8l2, Phldb2, Tle5, Gdpd3, Copz2, Pisd-ps1, Htra1, Arhgef3, Igfbp4, Clec10a, Gpr160, Pdcd4, Colec12, Cd74, Klhl17, Mgp, Ccl5, BC035044, H2-DMa, Ptgs1, Nsmf, Lims2, Lnx1,
Sgf29, Zdhhc14, Selenop, Mmp9, Ddit4, Cnpy4, Serping1, Mgl2, Klf13, Adh1, Hoxb1, Gpr155, Arhgap26, Timp4, Gbp7, Plaat3, Fkbp7, Card6, BC052040, Tshz2, Cd81, Art3, Pxdc1, Mmrn2, Slc15a2,
Klf9, Tmem141, Tcf15, Mfge8, Rhobtb1, Lifr, Bank1, Ephx1, Fchsd2, H2-Eb1, Ccpg1, Cracr2b, Fmod, Tsks, Fcna, Hpgd, H2bc4, Snrk, Prelid2, Kcna5, Nudt16, Pde3b, Ttc28, Plekhg5, Snord14e,
Sema4a, AW112010, Tspan13, Sult1a1, Pcolce, Cebpd, Hfe, Fcrl2, Vsig4, Ogn, Prr13, Sfxn3, Prr14, Sord, Cd209d, Smpd1, Slc13a3, Mcf2l, Agmo, Tifa, AI467606, Cxcr3, Itga1, Marchf1, Cd2,
Phxr1, Bmp2, Cp, Man2a2, Lrrc8a, Cyp27a1, 2410006H16Rik, Pepd, Idnk, Gstm1, Pcolce2, Pik3cg, Slc43a3, Rnase2a, Slc10a6, Igf1, Laptm4b, Cd163, Idh3g, Gstt1, Ccl17, Cd33, Tcim, Pink1, Mucl1,
Gbp3, Rps15, Gm11772, Cfh, Unc13b, Lcn2, Ppp1r9a, Ighm, Kmo, Cpq, C1qtnf9, Rassf4, Kif26a, GM19831, Arhgap11a, Ear2, Pla2g2d, Ngp, Septin4, Ltf, Cnn3, Tcn2, Fgd2, Camp, Abcb1a,
Timp2, Smim26, Tmem176b, S100a8, Plpp3, Fhl1, Gpihbp1, Tmem140, Cav1, Calml4, Cd209b, Tmod1, Cd200, Selenbp1, Kiz, Ifitm2, Ppp3ca, Hint2, Cep63, Depp1, Abhd4, Uqcc5, Pros1, Urod, H2-Ab1,
Tmem71, Nucb2, Lyve1, Gltp, Crygf, Gbp2b, P2ry13, Tmem176a, Rnase6, Trim41, Rhoj, Cilp, Apod, Txnip, Fmo1, Retnla, Cd209e, Gpr34, Stxbp6, H2-Aa, Iigp1, Pdlim1, Alox5, Abca8a, C1qb,
Dpt, Meox2, Nxpe4, Entpd1, Mgst2, Arsb, Slamf9, Mmp2, Macrod1, Tprg1l, Ushbp1, Pltp, Tmem204, Sparcl1, Dcn, Csf1r, Aqp1, C1qc, Pdgfc, Cyp4b1, Snord104, Osbpl2, Folr2, Stard8, Cavin1
